# TL-HRAS-61

Organism: Homo sapiens
Source: Harmonizome dataset LINCS L1000 CMAP Chemical Perturbation Consensus Signatures
Set type: small molecule perturbation
Association: gene-small molecule associations by differential expression of gene following small molecule perturbation
Measurement: gene expression by L1000 assay

Increased expression (1):
JUN
